# stat3_18070348_alveolar_type_2_epithelial_lof_mouse_gpl1261_gds3106

Organism: Mus musculus (genes given as human orthologs)
Source: Harmonizome dataset GEO Signatures of Differentially Expressed Genes for Transcription Factor Perturbations
Set type: transcription factor perturbation
Association: gene-transcription factor associations by differential expression of gene following perturbation of transcription factor
Measurement: gene expression by microarray

Increased expression (172):
SLC60A1, SLC22A16, RNF19B, UCHL5, ELMO1, ZFYVE27, CIB2, PRKCD, TNPO1, GRM2, UBE2Q1, HGF, CD163L1, UBE2G2, HLA-A, MTHFD2L, TLE4, CCDC91, SLC35B3, MMP19, PPM1A, NFATC1, TREM1, RPS6KB1, ZNF106,
ALX3, RPS3, PTGER3, NUP50, FUBP1, PRKD3, HDLBP, SREK1, TATDN1, ARHGAP29, SLC30A2, ATP7B, CYFIP1, ZC3H12C, EIF4E, RALGPS1, SAMD8, PTPRZ1, MARCO, GGTA1P, ALKBH3, SMAD2, SMARCC1, PTK2B, MRPL32,
CAPZA3, LIMK1, ZFAT, DCLK1, C2CD3, GBP6, ETFDH, FCGR2B, FMN1, IGBP1, STAM, PARP1, SLC25A25, PAFAH1B2, N4BP2L1, GPC6, AIRN, EPHA4, SP100, MBD5, ARHGAP24, KCNA5, RICTOR, PTCHD1, USP15,
IL13RA1, ASIC4, CRIPT, WDR77, PEDS1, CXCR6, H2AZ2, VAMP5, DLD, MCTP1, CSF2RB, ACTL9, GNA13, C1GALT1C1, CCAR1, ITGA5, MED26, PRRC1, LRRTM4, LEPROT, ACP5, WDR33, LILRB3, SIPA1L1, TTC1,
MAP3K20, KDM2A, DPF1, ADAP2, MUSTN1, DNAJA4, OTUD5, ADAMTS6, THAP4, JADE1, BST2, CDYL2, COLGALT2, CLCA2, MAPK14, FGF7, MAP4K3, TAF4, NINJ1, MON2, GRIN2B, BICD2, ITGAV, RAP1GDS1, MIA2,
MYH8, TERB1, ETF1, ZNF689, RAPGEF1, NECAB1, MPL, PFKP, DNAJC5, LIFR, PVR, TMEM200C, TOPORS, IL1RAP, LRRTM2, IP6K1, SCYL2, SOAT1, REPS2, SLC39A14, PDE6H, KCNK1, OPTN, MED6, LRRC63,
INTS8, RERE, BRCC3, APCDD1, EIF4A1, MRPS9, UNC50, CADM3, VWA5B2, SLC35A3, FOXJ3, ATP2A2, SERPINA1, ACER3, RGS4, EEF1AKMT1, NLRC5, ITGAM, IRAK3, TAP1, SGK1, PDLIM3

Decreased expression (389):
MEIS2, EFR3B, IRF1, C2orf68, SNIP1, IRF2BPL, NFKBIA, PRSS37, IGFBP5, C1QTNF1, DSG1, SOX2, GIPC2, PSMB1, ZNF784, DCST2, NATD1, AGBL3, SRR, CDKN1C, LRRC73, TEX13A, SNTG1, EGFL8, PRICKLE1,
EGLN1, IFT52, SKIC3, LRIG3, SSBP4, BCL6, SACK1H, EFNB1, OPN4, THRA, SAP30L, FTMT, TAGLN3, CIMIP2C, SART1, MDH1B, ING1, GABRP, HS3ST6, CP, USP27X, ZNF638, TLCD3A, TENT5B, ATOH7,
HNF1B, LASP1, PROM1, ZNF354B, SMIM12, SYT5, APOD, FAT3, FAM110B, AFG3L1P, STON1, OVOL1, UNK, IGFBP4, SOCS2, CASP9, EGR1, MORN2, VPREB1, RPTN, ABLIM1, STK38, FAM161A, AKAP14, CRISP2,
OVOS2P, NCS1, FIZ1, GAS1, SYDE1, MORN4, NCOA1, COX11, ACSL1, ARHGAP32, D2HGDH, NME5, CLIP4, KLB, AGPAT3, GNA14, ATF7IP, CCDC30, NAA80, CUX1, GIP, SPSB2, TM6SF2, RAB6B, KLHL41,
DNALI1, CTXN1, BACE2, CCDC40, TTL, SP5, LCMT2, SPHK2, HOXA11, NDN, ZNF296, CRYBG2, IER2, ADPRM, MOGS, MTDH, FHL2, NTF3, ATP2B2, APOA2, LGI2, GPAM, SLC38A3, FBXW11, STMND1,
RORA, GPM6A, KAT7, NUDT9, RFLNA, MAP2K7, SEMA4C, DPY19L3, SHISAL1, CLHC1, EPRS1, C1R, BBC3, MCM2, SUSD2, BCKDK, LETMD1, LRRC26, CBLN1, ITPKA, PLP1, SYT11, SLCO1A2, UPK1B, ALDH1A1,
RAB8A, TTC28, TENM3, GDI1, GNB1, BBS1, PCDH15, UPK3B, ZNF467, TXN, CKAP4, ITGB3, PIR, SMIM22, CCDC74A, CHIT1, ZNF579, ENPP2, FRAT2, LCLAT1, ZNF212, DSCAML1, FHIP2B, ABCG5, TEAD3,
ARRDC1, ST8SIA3, GRIN1, YPEL2, CES5A, CTC1, TTC9, NHLRC1, JUN, SLC75A1, PPP1R16A, NKX1-2, DNAJB4, SIX6, NDUFV3, SAMD10, AIF1L, MRM2, RASAL2, TSPOAP1, GSTA3, BAG1, IFFO2, GLT8D1, INO80B,
DYNLRB2, ZMYM3, HYDIN, NPHP1, WIF1, MMUT, CDHR4, ABCA3, RPUSD3, MKRN1, GUCY1A1, HAGH, CDK16, ODAD2, TCTA, ASB3, FAM227B, PPP1R3C, GUCD1, CFAP161, ATXN7L3B, HNF4A, TMEM125, ZNF48, POLR2I,
PLEKHG5, ENAH, ARHGEF28, CARM1, LRRC39, PUM1, DMWD, SLC27A2, LRRN4, THEM5, ADORA2B, TACR3, PLEKHA7, PFN2, PRSS8, ZNF474, FHIP2A, CTDSP1, MLEC, GPX2, EFHC1, QSOX2, ZNF628, OPTC, ACTL7A,
NEK5, ODAD3, DNAI1, NSA2, IDH3A, BMPER, BTG2, ADAM28, RXRA, ANAPC5, TECPR1, KCTD7, OSBPL7, TOMM40L, ZNF768, DLG5, SBSPON, ORAI1, POFUT4, RASSF10, HDGF, ZNF574, EEF2, IFNLR1, PRODH,
CCND1, MTF1, SESN1, FOSL2, TP53BP1, PRKCZ, BTNL9, RBL1, TLN2, BBOF1, FBLL1, ASXL1, SYNGR1, CYP2S1, KIF9, GPLD1, FRMD4B, UBC, FECH, HHIP, PHETA1, NEURL1, DTNA, ANGPTL6, CXXC4,
BCR, RBM19, BCL2L1, AKT2, CCDC180, ELP2, MANSC1, CHRNA5, ARIH2, ASAH1, KCNIP1, PTAFR, RTN3, CD300LD, ABCA1, PLET1, IZUMO4, GRB10, OCLN, CENATAC, CCND3, UCK2, STOX2, TOP2B, NOLC1,
AOAH, DAB2, UBE2I, NFXL1, RAB5B, SLC38A10, DGAT2, MXD1, GNAI1, KLRB1, VAV3, FZD1, FLNC, ATF6, PCDH10, CHSY3, PEX3, ENTR1, P4HA1, TIMP2, SCAF11, GRID2, SGPL1, HSD11B1, CD70,
S100A8, DTD2, IL17A, PHACTR1, PTPRB, ATP8B4, MSR1, ERO1B, RBM25, NOL11, CLIC4, ZDHHC24, HSD17B12, TCP11L2, TASL, ARHGAP23, HHEX, PHF11, OPN1SW, GPR183, ITGA4, LTB4R, GPC3, BOLL, NUP58,
LPCAT2, ARIH1, RNF20, GRIA4, MCL1, HTR1A, ASPH, MTHFS, SAP18, DYRK1A, MAT2B, CD300A, CASP7, MRPL33

Study: GDS3106
Link: http://www.ncbi.nlm.nih.gov/geo/query/acc.cgi?acc=GDS3106
